Gene list: Anastrozole_SW 1088
Species: Homo sapiens
Database: Harmonizome dataset Tahoe Therapeutics Tahoe 100M Perturbation Atlas
Description: Anastrozole perturbation in SW 1088 cell line (Tahoe Therapeutics)
Set type: drug perturbation
Association: gene-drug perturbation associations by differential expression of gene following drug perturbation
Measurement: gene expression by RNA-seq

Increased expression (100):
- MYH9 (myosin heavy chain 9)
- HSP90B1 (heat shock protein 90 beta family member 1)
- EXT1 (exostosin glycosyltransferase 1)
- CD44 (CD44 molecule (IN blood group))
- IGFBP3 (insulin like growth factor binding protein 3)
- PLOD2 (procollagen-lysine,2-oxoglutarate 5-dioxygenase 2)
- FN1 (fibronectin 1)
- AHNAK (AHNAK nucleoprotein)
- ERRFI1 (ERBB receptor feedback inhibitor 1)
- KYNU (kynureninase)
- MAP4K4 (mitogen-activated protein kinase kinase kinase kinase 4)
- ASPH (aspartate beta-hydroxylase)
- MACF1 (microtubule actin crosslinking factor 1)
- COL6A3 (collagen type VI alpha 3 chain)
- PRSS23 (serine protease 23)
- STC1 (stanniocalcin 1)
- ZSWIM6 (zinc finger SWIM-type containing 6)
- CALR (calreticulin)
- ITGA2 (integrin subunit alpha 2)
- HNRNPA2B1 (heterogeneous nuclear ribonucleoprotein A2/B1)
- IMMP2L (inner mitochondrial membrane peptidase subunit 2)
- HMGA2 (high mobility group AT-hook 2)
- SLC4A7 (solute carrier family 4 member 7)
- WNT5A (Wnt family member 5A)
- GOLGB1 (golgin B1)
- FLNA (filamin A)
- ENO1 (enolase 1)
- AGAP1 (ArfGAP with GTPase domain, ankyrin repeat and PH domain 1)
- PRELID2 (PRELI domain containing 2)
- NRXN3 (neurexin 3)
- TGFBI (transforming growth factor beta induced)
- EXOC4 (exocyst complex component 4)
- ATXN1 (ataxin 1)
- GLIS3 (GLIS family zinc finger 3)
- SPTBN1 (spectrin beta, non-erythrocytic 1)
- HDLBP (high density lipoprotein binding protein)
- PKM (pyruvate kinase M1/2)
- PDIA4 (protein disulfide isomerase family A member 4)
- MSN (moesin)
- PDLIM5 (PDZ and LIM domain 5)
- ITGB1 (integrin subunit beta 1)
- SOD2 (superoxide dismutase 2)
- ECE1 (endothelin converting enzyme 1)
- ERC2 (ELKS/RAB6-interacting/CAST family member 2)
- WWOX (WW domain containing oxidoreductase)
- INTS6 (integrator complex subunit 6)
- DCBLD2 (discoidin, CUB and LCCL domain containing 2)
- PLEC (plectin)
- BBS9 (Bardet-Biedl syndrome 9)
- IGFBP7 (insulin like growth factor binding protein 7)
- SMAD3 (SMAD family member 3)
- CHD9 (chromodomain helicase DNA binding protein 9)
- COL6A2 (collagen type VI alpha 2 chain)
- SRRM2 (serine/arginine repetitive matrix 2)
- SDC4 (syndecan 4)
- PALM2AKAP2 (PALM2 and AKAP2 fusion)
- HSP90AB1 (heat shock protein 90 alpha family class B member 1)
- VEGFC (vascular endothelial growth factor C)
- CALM2 (calmodulin 2)
- SMYD3 (SET and MYND domain containing 3)
- ALK (ALK receptor tyrosine kinase)
- TTC3 (tetratricopeptide repeat domain 3)
- HDAC9 (histone deacetylase 9)
- FBXL7 (F-box and leucine rich repeat protein 7)
- MCL1 (MCL1 apoptosis regulator, BCL2 family member)
- RAD51B (RAD51 paralog B)
- FAT1 (FAT atypical cadherin 1)
- TPM3 (tropomyosin 3)
- ACTN1 (actinin alpha 1)
- MYCBP2 (MYC binding protein 2)
- DST (dystonin)
- NCOR2 (nuclear receptor corepressor 2)
- SERPINE1 (serpin family E member 1)
- CRIM1 (cysteine rich transmembrane BMP regulator 1)
- SLC38A2 (solute carrier family 38 member 2)
- COG6 (component of oligomeric golgi complex 6)
- HUWE1 (HECT, UBA and WWE domain containing E3 ubiquitin protein ligase 1)
- ADM (adrenomedullin)
- HIVEP2 (HIVEP zinc finger 2)
- WNK1 (WNK lysine deficient protein kinase 1)
- ZBTB20 (zinc finger and BTB domain containing 20)
- GFPT2 (glutamine--fructose-6-phosphate transaminase 2)
- NR3C1 (nuclear receptor subfamily 3 group C member 1)
- DNAH11 (dynein axonemal heavy chain 11)
- NFE2L1 (NFE2 like bZIP transcription factor 1)
- APP (amyloid beta precursor protein)
- PTGS2 (prostaglandin-endoperoxide synthase 2)
- PSD3 (pleckstrin and Sec7 domain containing 3)
- HYOU1 (hypoxia up-regulated 1)
- PTPRM (protein tyrosine phosphatase receptor type M)
- CANX (calnexin)
- CTNNA1 (catenin alpha 1)
- HSP90AA1 (heat shock protein 90 alpha family class A member 1)
- PPP1R15A (protein phosphatase 1 regulatory subunit 15A)
- ATP2B1 (ATPase plasma membrane Ca2+ transporting 1)
- LRBA (LPS responsive beige-like anchor protein)
- BPTF (bromodomain PHD finger transcription factor)
- BNIP3 (BCL2 interacting protein 3)
- HSPA8 (heat shock protein family A (Hsp70) member 8)
- EGFR (epidermal growth factor receptor)

Decreased expression (100):
- SPARC (secreted protein acidic and cysteine rich)
- NDRG1 (N-myc downstream regulated 1)
- COL1A2 (collagen type I alpha 2 chain)
- TMSB10 (thymosin beta 10)
- TENT5A (terminal nucleotidyltransferase 5A)
- FTL (ferritin light chain)
- GARS1 (glycyl-tRNA synthetase 1)
- GOLGA4 (golgin A4)
- F3 (coagulation factor III, tissue factor)
- FAM13A (family with sequence similarity 13 member A)
- KMT2E (lysine methyltransferase 2E (inactive))
- ERO1A (endoplasmic reticulum oxidoreductase 1 alpha)
- HYCC1 (hyccin PI4KA lipid kinase complex subunit 1)
- LMAN1 (lectin, mannose binding 1)
- VIM (vimentin)
- TMEM165 (transmembrane protein 165)
- HLA-B (major histocompatibility complex, class I, B)
- COL1A1 (collagen type I alpha 1 chain)
- TFPI (tissue factor pathway inhibitor)
- NOP58 (NOP58 ribonucleoprotein)
- CADM1 (cell adhesion molecule 1)
- POLR2A (RNA polymerase II subunit A)
- HSPA5 (heat shock protein family A (Hsp70) member 5)
- ATP13A3 (ATPase 13A3)
- RNF145 (ring finger protein 145)
- WSB1 (WD repeat and SOCS box containing 1)
- RABGEF1 (RAB guanine nucleotide exchange factor 1)
- SRP54 (signal recognition particle 54)
- S100A6 (S100 calcium binding protein A6)
- HSPA9 (heat shock protein family A (Hsp70) member 9)
- H3-3B (H3.3 histone B)
- ABCA1 (ATP binding cassette subfamily A member 1)
- TMEM158 (transmembrane protein 158)
- ZNF292 (zinc finger protein 292)
- CLINT1 (clathrin interactor 1)
- COL6A1 (collagen type VI alpha 1 chain)
- ELL2 (elongation factor for RNA polymerase II 2)
- CYP1B1 (cytochrome P450 family 1 subfamily B member 1)
- RTN4 (reticulon 4)
- KAZN (kazrin, periplakin interacting protein)
- UGCG (UDP-glucose ceramide glucosyltransferase)
- MATR3 (matrin 3)
- UBC (ubiquitin C)
- TRA2A (transformer 2 alpha homolog)
- RBM39 (RNA binding motif protein 39)
- ITCH (itchy E3 ubiquitin protein ligase)
- IARS1 (isoleucyl-tRNA synthetase 1)
- UBE2B (ubiquitin conjugating enzyme E2 B)
- KCTD9 (potassium channel tetramerization domain containing 9)
- P4HA1 (prolyl 4-hydroxylase subunit alpha 1)
- SETD5 (SET domain containing 5)
- FHIP1A (FHF complex subunit HOOK interacting protein 1A)
- PRRC1 (proline rich coiled-coil 1)
- KLHDC10 (kelch domain containing 10)
- HLA-C (major histocompatibility complex, class I, C)
- CTSD (cathepsin D)
- ARID4B (AT-rich interaction domain 4B)
- KDM5B (lysine demethylase 5B)
- ZMYND8 (zinc finger MYND-type containing 8)
- TM4SF1 (transmembrane 4 L six family member 1)
- RLF (RLF zinc finger)
- SLC16A1 (solute carrier family 16 member 1)
- TAX1BP1 (Tax1 binding protein 1)
- SLC2A1 (solute carrier family 2 member 1)
- AP3B1 (adaptor related protein complex 3 subunit beta 1)
- FAM162A (family with sequence similarity 162 member A)
- MAP4K5 (mitogen-activated protein kinase kinase kinase kinase 5)
- WASF2 (WASP family member 2)
- ARF4 (ARF GTPase 4)
- SREK1 (splicing regulatory glutamic acid and lysine rich protein 1)
- HM13 (histocompatibility minor 13)
- NAMPT (nicotinamide phosphoribosyltransferase)
- MAP1LC3B (microtubule associated protein 1 light chain 3 beta)
- RHEB (Ras homolog, mTORC1 binding)
- RAB1A (RAB1A, member RAS oncogene family)
- MT1X (metallothionein 1X)
- POTEF (POTE ankyrin domain family member F)
- ACSL3 (acyl-CoA synthetase long chain family member 3)
- CD99 (CD99 molecule (Xg blood group))
- FTH1 (ferritin heavy chain 1)
- SSBP2 (single stranded DNA binding protein 2)
- PPDPF (pancreatic progenitor cell differentiation and proliferation factor)
- DLG1 (discs large MAGUK scaffold protein 1)
- COL5A2 (collagen type V alpha 2 chain)
- KMT2C (lysine methyltransferase 2C)
- CNOT2 (CCR4-NOT transcription complex subunit 2)
- RPS6 (ribosomal protein S6)
- TMEM41B (transmembrane protein 41B)
- USP3 (ubiquitin specific peptidase 3)
- SKIC3 (SKI3 subunit of superkiller complex)
- LUC7L3 (LUC7 like 3 pre-mRNA splicing factor)
- ELF2 (E74 like ETS transcription factor 2)
- PTMA (prothymosin alpha)
- UFM1 (ubiquitin fold modifier 1)
- NUCB2 (nucleobindin 2)
- RAB6A (RAB6A, member RAS oncogene family)
- SRPK2 (SRSF protein kinase 2)
- RPL27A (ribosomal protein L27a)
- TPST1 (tyrosylprotein sulfotransferase 1)
- KDM7A (lysine demethylase 7A)
